fMLF
Homo sapiens, Harmonizome dataset DeepCoverMOA Drug Mechanisms of Action

Link: https://pubchem.ncbi.nlm.nih.gov/compound/443295
Set type: drug perturbation
Association: gene-small molecule associations by differential expression of gene following small molecule perturbation
Measurement: protein expression by mass spectrometry

High expression (99):
- SLC29A2 (solute carrier family 29 member 2)
- POF1B (POF1B actin binding protein)
- AZGP1 (alpha-2-glycoprotein 1, zinc-binding)
- ZG16B (zymogen granule protein 16B)
- PIP (prolactin induced protein)
- PRDM16 (PR/SET domain 16)
- BORCS5 (BLOC-1 related complex subunit 5)
- TANC2 (tetratricopeptide repeat, ankyrin repeat and coiled-coil containing 2)
- SMIM12 (small integral membrane protein 12)
- WWC3 (WWC family member 3)
- FN1 (fibronectin 1)
- PIP5K1A (phosphatidylinositol-4-phosphate 5-kinase type 1 alpha)
- SAMD8 (sterile alpha motif domain containing 8)
- MAGEA2 (MAGE family member A2)
- TMEM64 (transmembrane protein 64)
- EIF4EBP2 (eukaryotic translation initiation factor 4E binding protein 2)
- TEDC2 (tubulin epsilon and delta complex 2)
- ZSWIM3 (zinc finger SWIM-type containing 3)
- TNFSF9 (TNF superfamily member 9)
- PARD6A (par-6 family cell polarity regulator alpha)
- MIS12 (MIS12 kinetochore complex component)
- LYRM7 (LYR motif containing 7)
- IRX4 (iroquois homeobox 4)
- GATA6 (GATA binding protein 6)
- CCDC91 (coiled-coil domain containing 91)
- SLC19A2 (solute carrier family 19 member 2)
- WNK2 (WNK lysine deficient protein kinase 2)
- ATE1 (arginyltransferase 1)
- DET1 (DET1 partner of COP1 E3 ubiquitin ligase)
- TSPOAP1 (TSPO associated protein 1)
- CLASRP (CLK4 associating serine/arginine rich protein)
- GNG5 (G protein subunit gamma 5)
- COMMD9 (COMM domain containing 9)
- ACTBL2 (actin beta like 2)
- DEF8 (differentially expressed in FDCP 8 homolog)
- PROS1 (protein S)
- ACY1 (aminoacylase 1)
- COX16 (cytochrome c oxidase assembly factor COX16)
- ZNF516 (zinc finger protein 516)
- PCBP4 (poly(rC) binding protein 4)
- RNF111 (ring finger protein 111)
- CDC37 (cell division cycle 37, HSP90 cochaperone)
- GPRC5B (G protein-coupled receptor class C group 5 member B)
- LAPTM4A (lysosomal protein transmembrane 4 alpha)
- POC1B (POC1 centriolar protein B)
- DIXDC1 (DIX domain containing 1)
- LRRC8B (leucine rich repeat containing 8 VRAC subunit B)
- ELAPOR2 (endosome-lysosome associated apoptosis and autophagy regulator family member 2)
- ZNF675 (zinc finger protein 675)
- ABHD11 (abhydrolase domain containing 11)
- ELL3 (elongation factor for RNA polymerase II 3)
- HHEX (hematopoietically expressed homeobox)
- SLC11A2 (solute carrier family 11 member 2)
- IFT22 (intraflagellar transport 22)
- COA4 (cytochrome c oxidase assembly factor 4 homolog)
- ABHD13 (abhydrolase domain containing 13)
- THAP1 (THAP domain containing 1)
- ZNF524 (zinc finger protein 524)
- B4GALT2 (beta-1,4-galactosyltransferase 2)
- ITGB1BP1 (integrin subunit beta 1 binding protein 1)
- NDUFS8 (NADH:ubiquinone oxidoreductase core subunit S8)
- CACNA2D2 (calcium voltage-gated channel auxiliary subunit alpha2delta 2)
- MAGEA12 (MAGE family member A12)
- FKBP2 (FKBP prolyl isomerase 2)
- ARSB (arylsulfatase B)
- IFNGR1 (interferon gamma receptor 1)
- HOXB9 (homeobox B9)
- PLA2G12A (phospholipase A2 group XIIA)
- PKNOX1 (PBX/knotted 1 homeobox 1)
- IL17RB (interleukin 17 receptor B)
- ABCF1 (ATP binding cassette subfamily F member 1)
- SEPTIN5 (septin 5)
- GTF3C6 (general transcription factor IIIC subunit 6)
- TP73 (tumor protein p73)
- LMF2 (lipase maturation factor 2)
- VDR (vitamin D receptor)
- ADAT2 (adenosine deaminase tRNA specific 2)
- PTTG1 (PTTG1 regulator of sister chromatid separation, securin)
- CDC34 (cell division cycle 34, ubiquitin conjugating enzyme)
- CRCP (CGRP receptor component)
- PFN2 (profilin 2)
- FAM193B (family with sequence similarity 193 member B)
- TPM2 (tropomyosin 2)
- MADD (MAP kinase activating death domain)
- B3GNT3 (UDP-GlcNAc:betaGal beta-1,3-N-acetylglucosaminyltransferase 3)
- GID4 (GID complex subunit 4 homolog)
- PTMS (parathymosin)
- NDUFS6 (NADH:ubiquinone oxidoreductase subunit S6)
- PTMA (prothymosin alpha)
- OSTF1 (osteoclast stimulating factor 1)
- FAM117B (family with sequence similarity 117 member B)
- ATP6V0A1 (ATPase H+ transporting V0 subunit a1)
- CDK4 (cyclin dependent kinase 4)
- CASZ1 (castor zinc finger 1)
- ATRIP (ATR interacting protein)
- AGTRAP (angiotensin II receptor associated protein)
- ADAM19 (ADAM metallopeptidase domain 19)
- CLDN3 (claudin 3)
- ECI1 (enoyl-CoA delta isomerase 1)

Low expression (100):
ALKBH5 KMT2B ZSCAN29 HSPA1L INO80D TENT5A RUSC2 MSL3B METTL26 ADCY10 CRIP1 DUSP22 TTLL4 RASSF2 RNF145 MYZAP CES2 DOP1A SET MCTP2 TMSB10 CDKN1C AP1S3 CCSER1 RPL26
PTPRB ZNF22 KRT8 RFX2 GSTO2 ANGPTL4 PFKFB1 B3GALNT1 ARL16 MYNN GLRX OSBPL7 ITGA7 C2CD4C ZNF771 DNAH1 EPOP OASL KDELR1 FGFBP1 ZFP62 TNFAIP1 ZNF431 DENND4B LRP10
SYNE4 TTC9C NR1H2 HSPA8 CRYBG2 DHRSX TNNC2 RMDN2 MISP3 MYH3 BAHCC1 USP19 CYP1A1 RUNX3 FZD3 SLC3A2 INPP5J IGFN1 BRCA2 SLC49A4 TULP4 AP4S1 MIF C6orf62 FBXL3
PFDN4 SLC12A8 BCLAF3 FAM219A LIPH GOLGA4 F8 COL14A1 TIMM8A SYNPO VAMP8 ENTREP3 KSR2 CUX1 MIB2 DPY19L4 FOXO1 ZFPL1 SLC7A6OS DEPTOR RPL31 TMEM51 OSCP1 ABHD17A ANKRD10
